Cbm Signalosome Prime Environment GSE129480 1
Mus musculus, Enrichr library RNAseq Automatic GEO Signatures Mouse

Study: GSE129480
Set type: genes differentially expressed between conditions of a GEO RNA-seq study

Up-regulated or higher (249):
Npc2, Slc38a2, Atp11c, Klf7, Ppp1r13b, Arhgap15, Cd55, Tnrc6b, Stk10, Nars2, Numb, Ikbkb, Gm11346, S1pr1, Tango6, Nsd3, Tasor2, Dnah17, Ecm1, Itgb3, Usp28, 1700025G04Rik, Mob3b, Tspan9, Yod1,
Atp10d, Flt3l, Atp11b, Zfp1002, Atf7, Tmem71, Emid1, Cox7a2l, Atp1b1, Coro2a, Sp100, Prkd2, Dgka, Sgk3, Zfp652, Gm14125, Rnf167, Sec24a, Irak2, Sipa1l1, Nktr, Nabp1, Acss2, Rasa3, Evl,
Zyg11b, Rapgef6, Mtss1, Pik3r5, H2-K2, Tgtp1, Rps16, Dnah8, Smad7, Msn, Aven, Afap1, Tmsb10, Prf1, AIM1, Macroh2a1, Birc6, Stx17, Smchd1, Klhl6, Rps27rt, Dnm2, Rasa2, Cd47, Ccdc22,
Zfp937, Ptp4a3, Mars2, Macir, Ttc13, Jak1, Gata1, Acvr1b, Add1, Atp1b3, Nfkbiz, Itih5, Zfp281, Pik3r1, Cntn1, Srsf2, Add3, Pdlim1, Mcmbp, Lcor, Ppm1h, Tnfrsf25, Actn1, Rps24, Cd53,
Als2cl, Sbk1, Tubb2a, Foxp1, Ly6c1, Klf2, Znrf3, Icam2, Ifi209, Nrros, Cast, Lef1, Gucd1, Tanc1, Pag1, Arhgef18, Casp8, Trib2, Ncoa3, Dph5, Slc44a2, Marchf7, Ears2, Ptpra, Tcf7l2,
Gramd4, Gpr146, Patj, Osbpl9, Ifit2, Tpt1, Mark2, Ahcyl2, Ifngr2, Ms4a4c, Slc35d1, Txk, Klf13, Tbc1d15, Tpcn1, Ablim1, Adrb2, Usp22, Dusp11, Col11a2, Cmah, Ripor2, Lrrc8a, Igf2r, Klf3,
Akap13, Nras, Rps29, Fam78a, Pknox1, Scml4, Usp3, Prkcq, Sell, Sh3bp5, Ifnar1, Tmem123, Resf1, Zc3hav1, Epb41, Kri1, Mapk11, Pecam1, Slc30a7, Selp, Cd8b1, Zfp608, Kif21b, Gm20696, Spice1,
Pfn1, Prkd3, Hvcn1, Srsf5, Rab3ip, Ndrg3, Cyp2d22, Phf14, Lpp, Ifi206, Slc39a7, Rpl35a, Bcl2, Relt, Sptan1, Tecpr1, Ssh2, Satb1, Rere, Dapk1, Ifi213, Traf3ip3, Ms4a4b, Setx, Ankrd44,
Vps37b, Ago2, Galnt6, Bach2, Clcf1, Zfp326, H2-Ob, Adcy6, Treml2, Rtn4rl1, Smc6, Macf1, Ets2, Stk38, Slfn5, Cdk11b, Cnn3, Rasgrp2, Crlf3, Tuba4a, Sorcs2, Nsg2, Gm4956, H2-T10, Ppm1b,
Mxd1, 4930523C07Rik, Me2, Plcxd2, Mat2a, Trpm1, Snrpd3, Trak2, Cytip, Sytl2, Hid1, Tet3, Zfp1001, Pitpnc1, Tmem108, Mylip, Slfn1, Gvin4, Treml6, Ldlrap1, Nfe2l2, Elmo1, Kmt2d, Arid1a

Down-regulated or lower (250):
Abr, Acadl, Acot11, Acot7, Adam19, Ahnak, Aldoa, Ankrd6, Anp32e, Anxa2, Anxa5, Arel1, Atosb, Atp5if1, Atp6v0d2, Atxn1, B4galt4, Batf, Baz1a, Bcat1, Bcl2a1b, Bcl2a1d, Bhlhe40, Blmh, Bmal1,
Bmp7, C1qtnf12, Calhm2, Capg, Casp3, Casp4, Cbx6, Ccdc50, Cd226, Cd44, Cdc6, Cdca5, Cdca7, Cdca8, Cep15, Cep250, Ces2c, Cfap36, Chaf1a, Chn2, Chst2, Cibar1, Ckb, Cks2, Cldnd1,
Ccr4, Coro1b, CR936839.1, Crmp1, Ctla2a, Ctnna1, Ctsb, Cxcr3, Cxcr5, Cysltr1, Dtl, Dusp14, Dut, Eea1, Efhd2, Emp1, Endod1, Etfb, Evi2a, Ezh2, Fam216a, Fancd2, Fbxo6, Fbxw8, Fcrl1,
Fen1, Galm, Gapdh, Gcat, Gcnt1, Gdi2, Gdpd5, Gemin8, Glrx, Gna15, Gng2, Gnpda1, Got2, Gpm6b, Gpr55, Gpr68, Gstt2, Gzmb, H1f0, H2-Oa, H2az2, Hacd3, Haspin, Hells, Hic1,
Hif1a, Hivep3, Hmgb2, Cpd, Hpcal1, Icos, Igflr1, Il12rb1, Il18r1, Il18rap, Il9r, Impa2, Incenp, Irf4, Itgal, Itgb1, Katnb1, Kcnk5, Klrb1f, Lax1, Lgals1, Lgalsl, Lig1, Litaf, Lman2,
Lpxn, Matk, Mcm3, Mcm5, Mcm6, Melk, Mki67, Mms22l, Mrps6, Mxd4, Myo1f, Myo3b, Naa20, Ncapd2, Ncapg, Ncapg2, Ndfip1, Ndst1, Nebl, Nek7, Nfatc1, Niban1, Nkg7, Nrn1, Nsd2,
Nsmaf, Nsmf, Nt5e, Odc1, Paqr4, Pclaf, Pcyox1l, Pdcd1, Pdia3, Pdk3, Penk, Pgam1, Phactr2, Pkm, Plekhb2, Plekhf1, Pmvk, Poglut2, Pold3, Ppfibp1, Ppil1, Ppp1r16a, Prr13, Psen2, Ptpn5,
Ptpn7, Ptprs, Racgap1, Repin1, Rilpl2, Rnf19a, Rnf43, Rnh1, Rrm2, Runx2, Rxra, S100a10, S100a11, S100a4, S100a6, S1pr2, Scpep1, Sdcbp2, Sdf2l1, Sec11c, Sema4f, Serpinb1a, Serpinb6b, Sh3bgrl, Slamf6,
Slbp, Slc25a39, Slc25a4, Slc29a1, Slc43a3, Slc66a3, Slc75a1, Smc2, Smpdl3a, Sntb2, St14, Stx6, Susd3, Syngr2, Synpo, Tbc1d4, Tbc1d5, Tcf19, Tfdp1, Ticrr, Tjp2, Tk1, Tmem154, Tmem18, Tnfrsf8,
Tnfsf11, Tnfsf14, Top2a, Tpi1, Tpx2, Tspan3, Tspan31, Ttc39b, Ttc39c, Twsg1, Txn1, Txndc17, Tyms, Ubash3b, Uhrf1, Unc119b, Vamp8, Vmp1, Vwa5a, Wbp1, Wee1, Wnt10a, Zap70, Zfp41, Zwint
